CPC004 A375 6H-niclosamide-10.0
Homo sapiens, Enrichr library LINCS L1000 Chem Pert

Set type: genes differentially expressed after treatment with a drug or compound
Resource: https://clue.io/

Up-regulated or higher (93):
HYMAI CCR9 PHKB ARHGEF3 TCERG1 ATP11A SASH3 ANP32A TBC1D1 LAP3 JPT2 KIF5C PRKAG2 ATP2A3 CCND2 ASRGL1 FBXL12 ADH5 UTP25 CDK10 HIGD2A GPR137 CLDN7 BCKDK HLF
HAVCR1 HSD17B11 ASB4 DNAH9 EPB41L2 DNM1L C5 UBE2C PRAF2 ACTL7B CCHCR1 JUN CDC14A CNOT8 AKR1A1 DPT NOTCH1 UNC93B1 MNAT1 GAPDH ALDH3A1 AGPAT1 NAXD PTK2B ATP1A1
AKT3 DDX28 REG1CP SMNDC1 DPM2 ATXN10 CDH3 BCL2L14 CYP51A1 IL22RA1 H4C4 FERRY3 GZMA DHTKD1 ADCY2 AKIRIN2-AS1 CGREF1 YJU2 MAIP1 ARID5B IFT81 CSTF2T AQP1 KLK3 C2CD5
POLE2 CAPN10 EPOR CAV2 CCL25 UBQLN2 ARRB2 FAM13B NQO2 BATF HIGD1B GPR176 IL27RA GRID2 CD6 AP2S1 ATXN2L GABRA3

Down-regulated or lower (62):
- ABI2 (abl interactor 2)
- ADCY2 (adenylate cyclase 2)
- ALDH9A1 (aldehyde dehydrogenase 9 family member A1)
- ALDOA (aldolase, fructose-bisphosphate A)
- ANAPC5 (anaphase promoting complex subunit 5)
- ARAP2 (ArfGAP with RhoGAP domain, ankyrin repeat and PH domain 2)
- ARHGAP26 (Rho GTPase activating protein 26)
- ARPP19 (cAMP regulated phosphoprotein 19)
- ARTN (artemin)
- ATF7IP (activating transcription factor 7 interacting protein)
- ATP6V0A1 (ATPase H+ transporting V0 subunit a1)
- ATXN7L1 (ataxin 7 like 1)
- CALML5 (calmodulin like 5)
- CAMSAP2 (calmodulin regulated spectrin associated protein family member 2)
- CCL22 (C-C motif chemokine ligand 22)
- CHD3 (chromodomain helicase DNA binding protein 3)
- CLEC1B (C-type lectin domain family 1 member B)
- CLEC2B (C-type lectin domain family 2 member B)
- CNOT7 (CCR4-NOT transcription complex subunit 7)
- COCH (cochlin)
- COL18A1 (collagen type XVIII alpha 1 chain)
- COPB2 (coat protein complex I subunit beta 2)
- CREB1 (cAMP responsive element binding protein 1)
- CREBL2 (cAMP responsive element binding protein like 2)
- CYLD (CYLD lysine 63 deubiquitinase)
- DCAF6 (DDB1 and CUL4 associated factor 6)
- DDX19A (DEAD-box helicase 19A)
- DIAPH1 (diaphanous related formin 1)
- DLGAP5 (DLG associated protein 5)
- DSP (desmoplakin)
- DYNLT3 (dynein light chain Tctex-type 3)
- EGFR (epidermal growth factor receptor)
- ELK4 (ETS transcription factor ELK4)
- ETHE1 (ETHE1 persulfide dioxygenase)
- ETV5 (ETS variant transcription factor 5)
- FAM120A (family with sequence similarity 120 member A)
- GABRR2 (gamma-aminobutyric acid type A receptor subunit rho2)
- GORASP2 (golgi reassembly stacking protein 2)
- GPRASP3 (G protein-coupled receptor associated sorting protein family member 3)
- GZMK (granzyme K)
- HAX1 (HCLS1 associated protein X-1)
- HSPH1 (heat shock protein family H (Hsp110) member 1)
- IGF2R (insulin like growth factor 2 receptor)
- KAZN (kazrin, periplakin interacting protein)
- KCNA3 (potassium voltage-gated channel subfamily A member 3)
- LINC01565 (long independently transcribed non-coding RNA 1565)
- MELK (maternal embryonic leucine zipper kinase)
- OXCT1 (3-oxoacid CoA-transferase 1)
- PCM1 (pericentriolar material 1)
- PKD1L1-AS1 (PKD1L1 antisense RNA 1)
- PLEKHH3 (pleckstrin homology, MyTH4 and FERM domain containing H3)
- PPIA (peptidylprolyl isomerase A)
- PPWD1 (peptidylprolyl isomerase domain and WD repeat containing 1)
- PRR5 (proline rich 5)
- PTK2 (protein tyrosine kinase 2)
- PYY (peptide YY)
- RACK1 (receptor for activated C kinase 1)
- RPN1 (ribophorin I)
- RUVBL1 (RuvB like AAA ATPase 1)
- SNHG20 (small nucleolar RNA host gene 20)
- TEDC2 (tubulin epsilon and delta complex 2)
- ZNF586 (zinc finger protein 586)
